Organism: Mus musculus
Source: Enrichr library Gene Perturbations from GEO
Set type: genes differentially expressed after knockdown, knockout, mutation or overexpression of the named gene
Resource: http://www.ncbi.nlm.nih.gov/geo/

Up-regulated or higher (313):
Ppig, Gm2026, Ccna2, Gnai3, Creb5, Kpna2, H2ac18, Macc1, Mtap, Actg1, Srsf10, Rlim, Dgkk, Srsf5, Ptgs2, H3c13, Anln, H3c11, Hnrnpa1, Tug1, Snhg5, Luc7l3, Phip, Prpf40a, Dek,
Ybx3, Pou3f1, Nucleolin, Dmxl1, H4c3, H4c1, Gm13034, Atp13a3, Pdcl3, Psat1, H4c9, Hnrnpa2b1, Calr, Taok1, Ptma, Hnrnpdl, Malat1, Psmd1, Kmt5a, Zfp1003, Thbs1, Esf1, Smc1a, Arl6ip1, Hypk,
Ppp1r12a, Jag1, Coxfa4, Anp32a, Calm1, Hnrnpul2, Ccar1, Tubb5, Cse1l, Hnrnpa3, Rbms1, Gja1, Rock2, Taf15, Sub1, Cbx3, Smc6, Rps12, Hmgb2, Rps14, Pabpc1, Cep170, Eif5, Rsrp1, H3f3b,
Gm10653, Hsp90aa1, Canx, Nars1, Rad21, Rock1, H4c4, Ranbp2, Srrm2, Pbx1, Snrpd1, Rpl27, Mbnl2, Tpm4, Kif5b, 2210418O10Rik, Smim15, Map1b, Xpo1, Ssb, Smarca5-ps, Slc7a5, Arl1, H3c10, Naa15,
H3c2, Cul3, Srsf7, Prrg4, Tpm1, Sorbs2, Srsf3, Nedd4, H2az1, Ccbe1, BB287469, Wnk1, Itga3, Cd44, Pdlim5, Rps3, Gm6682, Birc5, Hmga2, Tm9sf3, Myo10, Rars1, Phldb2, Smc2, Mindy3,
Gm5643, Xist, Acsl4, Rrbp1, Resf1, Fnbp1l, Top1, Cald1, Dynlt3, Lce1h, Vim, Usp47, H4c2, Tmsb10, Gas5, H3f5, Tpr, Efnb2, Hspa9, Rn28s1, Srsf2, Slmap, Klf6, Srsf11, Denr,
Rsrc2, Lrrfip1, Gm6710, Mtpn, Eif5b, Poln, Papola, H3c14, Eprs1, Adamts1, Serbp1, Tmod3, Pttg1, Lpp, Smc4, Kcnn4, Ppa1, Has2, Tuba1b, Sfpq, Inhba, Dnajc3, Odc1, Sec63, Prkci,
Eif2s2, Cetn3, Pnn, Pcna, Hmgb1, Hmga1b, Pin4, Rsl1d1, Rcan1, Bzw1, Tnc, Gnl3, Nupr1, Gm15466, Lrrc58, Erdr1x, Scn8a, Csde1, Wapl, Crebbp, Abi1, Fxr1, Metap2, Ccn2, Nabp1,
Zranb2, Gm4724, Hnrnpf, Zc3h11a, Itgb1, Zfas1, Mir100hg, Rbm8a, Clk1, Fubp1, Ube3a, Trip12, Itga2, Cd2ap, Mex3c, Ptp4a1, Cdh2, Tmem230, Cacybp, Hnrnpd, Tmed5, Hsp90b1, Bclaf1, Hdlbp, Gm14430,
Calm2, Ptpn13, Srsf1, Naa50, Lgals1, Slc20a1, Csn3, Ggct, Cenpe, Kpnb1, Man2a1, Hnrnpu, Gm14305, Hspd1, Tsc22d2, H3c6, Syncrip, Cdk1, Fscn1, RAB1, Otud4, Ranbp1, Nox4, Hsp90ab1, Ppp1cb,
Ube2c, Npm1, Ccnd1, Eif3a, Gnas, Col8a1, Pdia6, Zc3h15, Dynll1, Eif1a, Hmgn1, Hnrnph1, Wdr43, Gvin-ps5, Pls3, Baz1b, Prrc2c, H3c3, Serpinb2, Mmp9, Rbm25, Msn, Dbf4, Rbm39, Fam120a,
Picalm, Calu, Smc3, Uchl5, Cops2, Rasa1, Mm2pr, Cct2, 2610005L07Rik, Ddx5, Strn3, Mbnl1, Ktn1, Sltm, Pbrm1, Tra2b, Gm13363, Nrip1, Mki67, Plau, Nop58, Caprin1, Pappa, Alcam, Rps2,
Hspa5, Igf2bp2, Tax1bp1, Cox6c, Fn1, Mthfd2, Kpna3, Rps8, Eif4g2, Serpine2, Gm14288, Matr3, Ipo7

Down-regulated or lower (287):
2200002D01Rik, Acod1, Acot1, Acp3, Actr1a, Agbl5, Ahcy, Ak3, Akr1b1, Angptl4, Arfgap1, Arhgap8, Arpc3, Atox1, Atp5f1d, Atp5f1e, Atp5mc2, Atp5mc3, Atp5me, Atp5mf, Atp5mg, Atp5po, Atp6v0b, Atp6v0e, Atp6v1e1,
Atp6v1g1, AY036118, Bag3, Bax, Bcl2l15, Bcl3, Bgn, Bhlhe41, C3, Capg, Ccl11, Ccl7, Ccl9, Ccn1, Ccng1, Ccni, Cd14, Cd200, Cd24a, Cd81, Cdkn1a, Chchd10, Chi3l1, Cldn3, Cldn4,
Cldn7, Clu, Cnfn, Colgalt1, Cope, Cotl1, Cox5a, Cox6a1, Coxfa4l3, Crip1, Crip2, Crygs, Csf3, Cstb, Ctsa, Ctsd, Ctsh, Cxcl1, Cxcl14, Cxcl16, Cxcl2, Cxcl5, Dcxr, Defb14, Degs1,
Dennd2b, Dstn, Dusp3, Ecm1, Edf1, Egr1, Ehf, Lbp, Eif3i, Eif4a1, Elovl1, Esd, Fah, Fam168b, Fam53c, Fis1, Fkbp1a, Fstl1, Fth1, Fxyd3, G6pdx, Gabarap, Gapdh, Gas6, Gcnt2,
Glmp, Glrx, Gm12191, Gm15772, Gm2a, Gm5424, Gm5523, Gm6981, Gm7367, Gsta4, Gstm5, Gstp1, Gstp2, H13, H2-L, Hadha, Higd2a, Hmox1, Hp, Dap, Ier3, Ifitm2, Ifitm3, Ifnar2, Igfbp3,
Igfbp5, Igfbp7, Il4ra, Jup, Krt14, Krt17, Krt5, Krt6a, Lamtor4, Lce3c, Lce3f, Lcn2, Lgals3, Lif, Limd2, Lrp10, Lrrc32, Lsr, Ltf, Lurap1l, Lyz2, Mal, Map1lc3a, Mdm2, Mfap5,
Mgp, Mgst1, Micall2, Mif, Mir692-1, Mir703, Mmp2, Mrpl20, Mrpl33, Mrps12, Mt1, Mt2, Muc1, Mvb12a, Nadk, Ndufa11, Ndufa3, Ndufab1, Ndufb4, Nedd9, Nenf, Niban2, Nop10, Nradd, Ost4,
Palmd, Parm1, Pcolce, Pex39, Pf4, Pfdn5, Pfn1, Pglyrp1, Pgp, Phlda1, Phlda3, Pla2g7, Pld3, Plet1, Plin2, Pmepa1, Ppbp, Ppia, Prdx1, Prdx6, Prl8a9, Prr13, Psmd8, Ptges, Pmp22,
Rab25, Rarres2, Rbp1, Reep5, Rflnb, Rnasek, Rnu2-10, Rny3, Romo1, Rpl10, Rpl32l, Rpl35a, Rpl39, Rps16-ps2, Rps24, Rps27l, Rps27rt, Rs5-8s1, S100a1, S100a16, S100a8, S100a9, Saa1, Saa3, Sar1a,
Sbsn, Scarna17, Scd1, Sdc1, Serinc2, Serpina3h, Serping1, Sf3b5, Sfn, Sgk1, Sh3bgrl3, Sh3bp2, Shisa5, Slc16a2, Slc16a3, Slc28a3, Slc43a3, Slc48a1, Slpi, Smdt1, Snora23, Snord3b4, Sod2, Sparc, Spon2,
Sprr1a, Sprr1b, Stat3, Stmp1, Sulf2, Surf4, Taf10, Tagln2, Tax1bp3, Tcn2, Timp1, Timp2, Timp3, Tkt, Tmbim1, Tmbim4, Tmem176b, Tmem234, Tmem238, Tmem9b, Tpt1, Trf, Trp53, Trp53inp2, Tspo,
Tubb4b, U90926, Ubb-ps, Ucp2, Uqcr10, Uqcr11, Uqcrq, Urah, Vamp8, Vps28, Wfdc18, Zmat3

Set: Trp53 KO mouse GSE40545 sample 1829
Study: GSE40545
